# LY-165163

Organism: Homo sapiens
Source: Enrichr library LINCS L1000 Chem Pert Consensus Sigs
Set type: genes differentially expressed after treatment with a drug or compound
Resource: https://maayanlab.cloud/sigcom-lincs/#/Download

Up-regulated or higher (240):
ABHD2, ABHD4, ACSL1, ADAM10, ADAMTS5, ADCY9, ADIPOQ, ADIRF, ADO, AFF1, AKR1C1, AKR1C2, AKR1C3, ALDH2, ALG13, APBB2, APOL1, ARMCX1, ASXL2, ATM, ATP9A, AZGP1, BMP6, BPIFA1, BTK,
CA12, CALCA, CAPN2, CAT, CBLB, CBS, CCDC69, CCL19, CCN5, CCNG2, CCR2, CD36, CDC20, CDK14, CEP57, CHI3L1, CHRDL1, CKS2, CLDN10, CLIP3, CLTC, COL11A1, COQ8A, COX7A1, CPT1A,
CRCT1, CRYAB, CRYBG3, CSF2RB, CST7, CSTA, CTBP2, CTNND1, CTSE, CX3CR1, CXCL13, CXCL9, CYP1B1, CYP2C18, DCUN1D4, DDIT4, DIP2C, DSP, DVL3, EIF2AK1, EIF4EBP1, EIF5, ELF5, ERBB2, EVC,
FABP4, FADS2, FAM117A, FBXO28, FCGR2B, FDPS, FLG, FOXO1, GALNT1, GAS1, GAS6, GATA6, GLA, GLO1, GNAL, GPATCH8, GSDMB, GSTA4, GSTP1, GULP1, GZMB, HDAC4, HELLS, HERPUD1, HMGCR,
HMGCS1, HMOX1, HOXC6, HSD17B12, HSPA8, IDI1, IGF1, IMPA2, IRF8, IRS2, ITGAM, JADE1, KAZN, KCTD12, KCTD5, KRT1, KRT14, KRT16, LOXL1, LPAR6, LRRC32, LTBP2, LUC7L3, LYST, MACF1,
MAF, MAFB, MAGED1, MAOB, MAVS, ME1, MED1, MMP7, MS4A6A, MSMO1, MSRB1, MT1M, MTHFD2, MTMR2, MUC5AC, NACC2, NAT1, NCOA6, NFAT5, NFATC3, NKG7, NOTCH2, NOTCH2NLA, NPIPB3, NQO1,
NR2F6, NTS, NUPR1, OGT, PAPOLA, PDCD4, PDZK1IP1, PGAM1, PHGDH, PKP1, PLAAT3, PLCXD1, PLEK, PLIN1, PLIN2, PNRC1, POU2AF1, PPL, PPP1R3C, PRDX2, PTGER3, PTGIS, PTPRE, PYCARD, RAB11FIP1,
RAB13, RAP2A, RARRES2, RBP4, RCBTB2, RECQL, RIOK3, RNF103, RPS6KA2, RTN3, S100A12, S100A14, SCGB1D2, SCGB2A2, SEC31A, SEL1L, SERPINB4, SERPINE2, SFRP4, SIAH1, SIDT2, SIK2, SLC1A1, SLC1A4, SLC39A6,
SLC7A1, SLC7A7, SLCO4A1, SMCO4, STK38, STUB1, SYNRG, TARP, TBC1D4, TCN1, TFF2, TM7SF2, TMEM97, TOX3, TPD52L1, TRAPPC3, TRIB2, TSPO, TST, TTC39A, TXNDC9, UBR2, UBR4, USO1, VAMP1,
VCAM1, VCAN, VNN1, VPS13C, VPS28, WASHC4, WDR7, XBP1, XCL1, XYLT1, ZC3HAV1, ZDHHC6, ZEB2, ZNF423, ZW10

Down-regulated or lower (246):
ACTB, ACTG2, ADAMTS1, ADCY3, ADGRF5, ADORA2B, AFG2B, AKAP1, AKAP8L, ANK3, AP2A2, APLP1, AQP3, AREG, ARHGAP15, ARHGDIB, ASPN, ATF3, ATP1A2, ATP5F1E, BID, BMP7, C1QBP, CA3, CAMK2G,
CAMK2N1, CCN1, CCN2, CD44, CDCA4, CDH2, CFAP298, CFI, CHD7, CLDN4, CLIC5, COL4A5, COPS5, CP, CPVL, CSGALNACT1, CSRP1, CSRP3, CYP4B1, DIRAS3, DKK1, DMD, DUSP1, DUSP2, DUSP5,
EDN3, EEF1A2, EFNA1, EGR1, EIF1AY, EIF5A, ELK3, ELL2, ELOVL2, EPHA3, EPHA4, EREG, ERGIC2, ETS2, F2RL1, F3, FABP1, FAM107A, FAM131A, FERMT2, FGF13, FGFR3, FHOD1, FJX1, FOLR1,
FOSB, FOXF1, FRZB, GADD45B, GATM, GBP1, GEM, GGH, GGT1, GNAS, GNG11, GPM6A, GPR37, GPRC5A, GRIA2, HBB, HEY1, HMGA1, HOMER1, HOMER3, ID1, ID3, IFI27, IFI44, IFI6,
IFIT1, IFITM1, IL13RA2, INHBA, ISG15, JPT1, KIF5C, KLF7, KLHL41, KRT13, KRT23, KRT7, LAPTM4B, LDHB, LGALS1, LGALS3, LGALS3BP, LGR5, LMO3, LRRC17, LY6E, LYN, MAFF, MAGEA12, MAGEA3,
MAGEA6, MAGEB2, MAPK1IP1L, MARCKSL1, MARK2, MBOAT7, MCOLN1, MDK, MECOM, METRN, MGLL, MRPS28, MSX1, MUC16, MX1, MYL1, NEDD9, NELL1, NETO2, NFKB2, NLRP2, NOLC1, NOP16, NR4A1, NR4A2,
NR4A3, NRN1, NUP85, OAS3, OLFM4, OXTR, PAK1, PCDH9, PCP4, PDE9A, PHLDA1, PHLDA2, PKIA, PLAT, PLAUR, PLEKHA1, PLPPR4, PLXDC1, PLXNA2, PMEPA1, PMP22, PODXL, POLR1D, POLR2D, POLR2I,
PON3, PRAME, PRKCQ, PTGS2, PTN, R3HDM4, RAPGEF5, RBM34, RGCC, RGS10, RGS2, RNF43, RPS4Y1, RRAGD, RRAS2, RRS1, RTN2, RYR1, S100A10, SAT1, SCD5, SCGB1A1, SCUBE2, SDC1, SEC62,
SERHL2, SERPINE1, SGK1, SH3BGR, SH3GLB2, SIGMAR1, SLC26A3, SLN, SMAGP, SOX17, SPARCL1, SPINK2, SPRY2, SPRY4, STC1, STOM, STX1A, SYNGR3, TFPI2, TGFB1, TGFBI, TIMM9, TMEM243, TNFAIP3, TNFRSF12A,
TNFRSF21, TNNC1, TNNI1, TNNI2, TNNT1, TOX, TPBG, TPD52, TPPP3, TRAF4, TSPAN4, UTP14A, VCL, VIM, VWA1, WEE1, WLS, YWHAB, ZBTB16, ZNF331, ZYX
